Organism: Homo sapiens
Source: Enrichr library LINCS L1000 Chem Pert
Set type: genes differentially expressed after treatment with a drug or compound
Resource: https://clue.io/

Up-regulated or higher (61):
ADAM28, AGL, AIPL1, ALG12, ANGPT2, ANK2, ANKRD12, AQP1, ATP2A3, ATXN10, AURKA, BAZ2A, BBX, BNC2, C6orf62, CALCRL, CALY, CCDC106, CD81, CDC45, CDHR1, CLN3, CPNE6, CTRB2, CXCR1,
CYSLTR2, DHTKD1, EP300, EPHA3, ERLIN1, FERMT2, FOXC2, GJB3, GK2, GNAT1, GULP1, HCK, IFT74, IFT81, IGHM, IL17RC, IMPDH1, KLHL11, LTA, MALT1, MAPRE3, MTCL1, MTMR7, NPM1, NRG1,
OLFML2B, PGAM1, PLSCR1, PRPF4, PTK2B, TAOK2, TOX4, UBE3C, XK, ZNF329, ZNF821

Down-regulated or lower (91):
AAK1, AASS, ACO2, ADAM10, AGK, AICDA, AKT1, AMDHD2, AMPD2, AP3S2, ARHGAP33, ARIH1, ARMC8, ARRB2, ATF7IP, BAZ2A, BBS9, BCL2L13, BCL6, BCLAF1, C14orf93, CCDC25, CCKBR, CCL18, CCL5,
CD40, CD55, CDC14B, CDC5L, CDKN2D, CHD7, CHRNA4, CLEC7A, CNOT1, CUL3, CX3CL1, CYLD, DEPDC1, DHRS9, DKC1, DLD, DNTTIP2, DPT, DSC3, DUSP7, DYNLT3, EBP, EHMT1, EIF3M, EIF4B,
EIF5A, ELF5, EPRS1, EPS8, ERG, EYA2, FAM89B, FGFR3, FLNA, FLT1, FOXG1, FOXO3, GAPDH, GINS2, HBB, HEY1, IFT122, IKBKE, ITGB3BP, KDSR, LAMB4, LGALS14, MAU2, NALF2, NPAS1,
NPBWR2, OPRM1, OXCT1, PAGR1, PCLAF, PEBP1, PIGB, PLEKHH3, PMP22, PTPN1, PTPRJ, RASSF2, RETREG2, SNHG20, STX1A, TDRD3

Gene set: CPC008 A375 24H-BRD-K25536815-10.0
